Organism: Homo sapiens
Source: Harmonizome dataset CMAP Signatures of Differentially Expressed Genes for Small Molecules
Set type: small molecule perturbation
Association: gene-small molecule associations by differential expression of gene following small molecule perturbation
Measurement: gene expression by microarray

Increased expression (98):
CYP2B7P CPM GM2A CDIP1 MEF2C XYLB SIX3 GAD1 GRIK5 ABCB4 MYOC HSF4 TGM2 CNOT9 KCNMB1 PAX9 ZC2HC1C PLEKHO2 SORCS3 FAXDC2 HEY2 NOX5 NUP50 MMP11 PCDHB12
SCNN1B IGFALS MON2 AKT2 CDH8 HIPK2 CRHR2 RDH16 RBFOX1 PRM1 DLC1 LAT2 SLC30A3 EPB41L1 CDHR2 CD58 THRA BTG3 HOXB3 PRMT8 COL9A3 TLR2 EPHB6 PCDHGA10 CHRNB2
MYL4 MYL10 SLC7A1 MRPL41 TRIM15 RAPGEFL1 ANGPTL4 NCR2 PTH2R NECAB2 SCAND2P KREMEN2 RHAG MYCNOS SIRT5 USP22 ARHGEF17 GPER1 TUBB2B REC8 INHBE STS ITGB3 ARTN RAB6A
CTRL MIIP PML ICOSLG GABARAPL1 SELL RGS14 HP STYK1 SERPINB8 EGR3 PCDHGA3 ST6GAL1 FGF21 TEX13B PDGFRA C11orf16 CCDC71 TRDMT1 NPY1R RAB40C CYP2C9 SLC35D1

Decreased expression (100):
OAS3 TESMIN FURIN TET3 NOTCH1 TLR5 AP1S1 TBC1D19 PLEKHF1 CIDEB MTCP1 SEMA4D VPS9D1 MTHFD2L RCAN3 GRAMD1C PRR14L AUTS2 UPK2 TMC5 CPEB3 PIM2 ZNF304 GMPR ARPIN
TBC1D17 PALM STRN TNKS2 PDE12 PLA2G3 LINC03124 CLBA1 ZNF639 AHNAK2 RPL23AP32 TARP CCNK PLCD1 FBXO31 VIPR1 LRP5L CNTNAP1 OR2B6 HCAR3 KRT83 TAB1 TGFBR3 GRTP1 ABCA7
LHX1 NIPAL2 FAM184A KCNK12 HOXB2 CATSPERZ PRAMEF11 RNF126P1 HDAC7 KANSL1L RWDD3 NUDT18 DYRK3 PLXNB3 ATP6V0A4 CRBN RHBG CAPN5 NXPE3 RNF19A MAGEA3 PITPNM1 EMID1 MAST3 NOL10
LIME1 HMOX1 CYP17A1 ZNF862 STIM1 C8orf44 MMRN2 NUDT2 CRY2 GABRB2 SLC9A2 IKZF5 KLHL25 EFNA1 LIN7A RND1 RUNDC3B QPCTL ARHGEF10L RPGR C3 BMP15 DNM3 SLC47A1 KIAA0319L

Gene set: aminophylline-3374
